Gene list: MAOA
Organism: Homo sapiens
Source: Harmonizome dataset LINCS L1000 CMAP CRISPR Knockout Consensus Signatures
Set type: gene perturbation
Association: gene-gene associations by differential expression of gene A following perturbation of gene B
Measurement: gene expression by L1000 assay
monoamine oxidase A. This gene is one of two neighboring gene family members that encode mitochondrial enzymes which catalyze the oxidative deamination of amines, such as dopamine, norepinephrine, and serotonin. Mutation of this gene results in Brunner syndrome. This gene has also been associated with a variety of other psychiatric disorders, including antisocial behavior. Alternatively spliced transcript variants encoding multiple isoforms have been observed. [provided by RefSeq, Jul 2012] (NCBI Entrez Gene Database, 4128)
Link: https://ncbi.nlm.nih.gov/gene/4128

Increased expression (249):
ADO, TNFSF10, EGR2, TSPAN8, DNAJA3, HSPA1A, CXCL8, ATF3, CEL, S100A10, VAMP8, RPS4Y1, CHIC2, MAFB, SLC1A1, ETFB, GPR137B, AGT, LCP1, HERPUD1, STAP2, CA2, IL10RA, RGS1, EFNA1,
EIF1AY, HTATIP2, LUM, MT1F, LGALS3, EGR3, NCOA4, NEU1, CTSH, KRT17, RGCC, ITGB2, NRBF2, APOC1, FN1, TNFRSF10B, CEBPA, EVI2A, MET, RARRES2, SLC30A1, ATOX1, TSC22D1, CXCL2, C3,
CD52, AMDHD2, PSMD10, LY96, MOSPD1, DYNLT1, TACSTD2, GPNMB, HNMT, CCR7, IL1RAP, TMEM59, ANOS1, DAXX, SLC39A14, BPHL, A2M, SLC19A2, CNIH4, CD55, NUDT4, KDM5D, STK17A, GLRX, IL1RN,
BTG3, SLC2A5, FOSL2, MICAL2, TFEC, TM4SF1, PPIF, SMPDL3A, PIK3CD, TNC, TPP1, SGK1, CXCL13, NAB1, RAB29, MCL1, CD86, PRDX6, USP15, ABCC4, MXI1, SHTN1, PLA2G7, DNAJA1, HSBP1,
HLA-DRB1, CEBPB, ZNF267, AHR, WDR26, F2RL1, CPVL, PHLDA2, AIM2, GSTO1, CHMP5, BMI1, CTSB, ARHGEF3, GPR171, LXN, LYPD1, DEFB1, GPX1, BEX4, DNAJB9, PYCARD, LAMP3, SPRR2B, GSAP,
SERPINB6, RPS6KA3, XPO7, DMAC2L, CHN1, RUNX3, PSAP, PLAU, SAR1B, CIB1, ARMCX6, LAMP2, PMP2, SSR4, RANBP9, LAPTM4B, SARAF, LIMS1, ATP6V0E1, IL1R2, HLA-DRA, SAMSN1, GZMK, NXT2, CAST,
TFAP2C, SH3GLB1, TMEM255A, TPST2, SPP1, TFPI, TAGLN2, MARCHF1, TARP, CCL20, HSP90B1, LINC00623, LEPROTL1, SERPINA3, KMO, GABARAPL2, IFI27, CFB, LAMB3, COMMD3, TYROBP, ARHGAP12, RBM5, YME1L1, S100A7,
ECI2, PTTG1IP, SNX10, NPL, HECA, BACH1, NIBAN1, HLA-B, NVL, SLC25A46, TMEM14B, GMFG, ASAH1, IL7R, BEX3, SKP1, RBKS, GMNN, NDUFB5, BIRC3, SNHG32, C1QA, FABP1, MMP11, RPA2,
INHBA, ACP5, GTF2B, NGRN, MAP1LC3B, JPT1, HSPH1, CASP8, GM2A, YIPF6, RNFT1, ZNF266, ICAM1, RWDD2A, CAPG, CD99, SNAP23, TMED5, GNPTAB, NPY1R, CCL18, SSR1, GTF3C3, RRAD, PDZK1,
RALA, ASNS, PMAIP1, MYO1C, LGALS13, MARCKS, CD163, WTAP, MS4A4A, JOSD1, MVP, MAF, LAPTM5, GCC2, UFM1, HEY1, IL24, CD36, FBXO28, PARP12, IFI6, HSPA8, SLCO2B1, YIPF5

Decreased expression (249):
SSBP2 AUTS2 S100P PLPP3 MAP7 ADGRL2 CDC20 NFASC SYT1 SLC5A6 AKR1C2 LMO3 FBN2 HSPB1 DLK1 KRT23 NEBL PEG3 PCDH9 PDGFD LAMP5 GABRP DEPTOR SPRY2 MEIS2
ENC1 MGP LYN CCND1 MYH11 EFNB2 TPSAB1 GBE1 THBS4 ERBB4 XYLT1 PCOLCE2 EMX2 NFATC3 EXPH5 MYO5C VTCN1 RGS5 KRT19 CUEDC1 CFD DPYD NOVA1 CEACAM5 FHL1
FASN LCN2 IGLL1 PTGIS PBX1 SCGB2A2 ALDH1A1 AKR1C1 ATP2A3 TYMS LMNB1 COMP AGAP1 TUBB4B EPHX1 AGTR1 LRP5 LGR5 ACKR3 ELN WDR7 CA12 OLFM4 NID2 PTPRN2
BSPRY MPPED2 SCNN1A IDH2 ZNF423 ISYNA1 HNRNPL KLF5 PCP4 COXFA4L2 NOTCH3 BCR TRIP13 AOC1 VLDLR PER2 SPRED2 H2AZ1 GAREM1 HMGB1 CLDN3 CDC42EP3 LMNB2 AGR2 NFAT5
PNMA8A PRKAR2B TRIM28 INA DKK1 CTSZ AKR1C3 RAB15 GRIA2 MYB RAPSN PLN LEFTY1 BSCL2 NPR3 STS COL1A2 ORAI2 GNA11 CUX1 ISOC1 TLE4 NBEA GRK5 P2RX5
SCGB2A1 PTK2B CDC42BPA DDR2 ID4 CILP IGFBP5 BLNK MSX1 DLST SPRY1 SLC12A2 RAB40B FRZB RYBP NTS DACH1 SNX7 PAPSS1 HNRNPA0 RTN3 DCLK1 INSR CRABP2 BCL7A
TRPS1 CAVIN1 GATAD2A ABCA2 HIP1 PGAM1 MUC4 PENK CLC ZNF329 S100A4 ITM2A MAGED1 SRPK2 GPX2 CEACAM6 EHD2 NR2F1 MYT1L LDB2 CACNA2D2 TMEM47 SFRP1 YWHAH NRXN2
H2AX MZB1 PPP1R3C SCGN MN1 TRIM44 EFHD1 MTCL1 SMTN PRG2 NOTCH1 CYP24A1 MAOA CBX5 CPA3 BBS1 SCGB1D2 RPRD2 EML1 MSANTD2 CPSF1 PRKACA TSPAN12 ARHGEF9 ALDH3A1
SCD CPT1A SRC ASAP2 FBXL7 TESC ISL1 CASP2 PLCH1 RCAN2 AKR1B10 ITGA8 TPBG HIRA GPSM2 MFAP5 ENG ELAPOR1 XIC RTN1 HNRNPD NME4 KANK1 PSMD11 CPE
KRAS SPRY4 RRS1 ANP32E UBA1 PAX5 RRBP1 CERT1 NUDT9 NR2F6 CX3CL1 FCER1A PELI1 FAM234B OSR2 APOD HDAC6 DLX5 OLFML1 MNAT1 TRRAP SPIN1 VASP NAP1L3
